Gene list: CPC009 PC3 6H-BRD-A16820783-10.0
Species: Homo sapiens
Database: Enrichr library LINCS L1000 Chem Pert
Set type: genes differentially expressed after treatment with a drug or compound
Resource: https://clue.io/

Up-regulated or higher (11):
ALDH4A1, ARPP19, ATRX, AURKA, BHLHE40, CACNA1I, CANX, DKK3, EIF2B3, HEMK1, NEU2

Down-regulated or lower (1):
ITIH4
